POU5F1 KD MOUSE GSE56853 CREEDSID GENE 1336 DOWN
Mus musculus (genes given as human orthologs), ChEA3 benchmark signatures

Content: genes that go down after a single transcription factor is knocked out, knocked down or overexpressed (GEO study)

Genes (182):
ACER2, ACTN3, ADAM23, ANXA11, AOAH, APLP1, APOE, ARHGEF3, ARMCX1, BNIPL, CALB2, CALCA, CAMK1D, CAMK2B, CAMKV, CATSPERZ, CBR3, CCDC106, CCND2, CDHR1, CDYL, CELF4, CHAC1, COX6B2, CRABP1,
CRADD, CRMP1, CSAD, CTH, DAB1, DAPP1, DMC1, DPYSL3, EFHD1, EGR1, ELL2, EN2, EPAS1, EPHX2, EPS8, FAH, FAM169A, FCGR2B, FETUB, FEZ1, FGF17, FHOD3, FLYWCH2, FOXP1, FUT9,
GAP43, GAS2, GBX2, GFPT2, GLUL, GNG3, GPSM3, GPT2, GPX2, GRTP1, GTSF1L, HAL, HCK, HELB, HMCES, HOPX, IER2, IFIT2, IFITM3, IL5, INA, INHBB, IRAG2, ITPKA, JAM2,
KAT2B, KDM2B, KDM4C, KLF2, KLHL24, KLHL7, KLK1, LEFTY1, LRRC2, LRRIQ4, LTBP4, MCF2, MIA, MID1IP1, MKRN1, MORC1, MOV10, MRAS, MTSS1, MYB, N4BP3, NDRG2, NEUROD1, NODAL, NPHS1,
NR0B1, NTN1, PALD1, PARP12, PDCL2, PDE9A, PDGFC, PHC1, PITPNC1, PLA1A, PLA2G1B, PLEKHF1, PMEL, POLA1, POLR3GL, POU5F1, PPP1R1A, PRDM1, PRDM5, PRPS2, PSMA8, PYCR1, QPRT, RAD51C, RASGRP2,
RERG, RIMKLB, RMND5B, RPL39L, SAP30, SCHIP1, SEMA4A, SEPTIN1, SFRP1, SGK2, SH3GL3, SHISA2, SINHCAF, SIX1, SKIL, SLC24A1, SLC27A2, SLC47A1, SLC66A2, SLC7A3, SMARCA1, SMARCD3, SNTA1, SOCS2, SOX12,
STAT4, STMN2, TCEA3, TCL1A, TDH, TEKT1, TEX14, TGM1, TM4SF5, TMEM47, TNFSF11, TNFSF13, TRIM2, TRIM37, TRPS1, TSPAN5, TTPA, TUBA4A, UBR7, UCHL1, VASH2, VAT1, VEGFC, VWF, ZBTB12,
ZBTB8A, ZCCHC10, ZCCHC3, ZFP62, ZIC3, ZIC5, ZP3
